Experiment: SALL4 KD HUMAN GSE35965 CREEDSID GENE 1408 UP
Species: Homo sapiens
Database: ChEA3 benchmark signatures
Content: genes that go up after a single transcription factor is knocked out, knocked down or overexpressed (GEO study)

Genes (282):
ACTR2 ADAM9 AGAP9 AGFG1 ALCAM ALDH9A1 ANKRD20A2P ANKRD28 ANO6 ANXA5 ANXA7 AP2B1 APLP2 APP ARID4A ARID5B ARL2BP ARL6IP5 ARPC2 ASB5 ATF6 ATP1A1 ATP5F1B ATP5MG ATP5MK
ATP6V0E1 ATP6V1B2 AZIN1 BLZF1 BMS1P20 BPTF BRD2 CACUL1 CALM3 CALR CAMSAP2 CANX CAP1 CAPNS1 CAPRIN1 CCNI CD63 CDC14A CDC73 CHP1 CLPTM1 CLTC CNIH4 COX5A COX6A1
COX6C COXFA4 CS CSNK1A1 CSTB CTDSPL2 CTNND1 CTSA CTSL CYB5B CYSTM1 DAD1 DCBLD2 DDAH1 DDX1 DLD DLX5 DNAJC7 DPF2 DPY30 DYNLL1 ECH1 EI24 EIF1 EIF3A
EIF4G2 EIF5AL1 EIF5B EMC7 EMP3 ERGIC3 ERLIN1 ERRFI1 EZR FAM27C FAM3C FAU FLVCR1 FNBP1L FOXO3B FRS2 GABARAP GGH GJA1 GNAI1 GPI GTF2A1 GTF2B H3-3B H4C15
HAT1 HDAC2 HEXB HIPK3 HLA-A HMGB2 HMOX1 HNRNPA3 HNRNPC HNRNPM HNRNPUL2 HOXC10 HSBP1 HSP90AA1 HSP90B1 HSPA5 HSPA9 IK IPO7 IST1 KCMF1 KDM3A KIF5B KLF10 KMT2E
LAMP2 LAPTM4A LAPTM4B LATS1 LEO1 LGALSL LGMN LRPPRC LZIC MAP1LC3B2 MAPK1 MAPRE1 MARK3 MGST3 MILR1 MTRF1L MYL6 NAA25 NDUFA12 NEU1 NPC2 NUF2 NUP88 ODC1 ORMDL2
PA2G4 PAFAH1B1 PATL1 PCBP1 PDIA6 PIAS1 PIK3C2A PKM PLP2 POLR2A POLR3G POM121C PPIAL4A PPT1 PRDX3 PRDX5 PRELID1 PRKAR1A PRNP PRPF38A PRPF8 PRRC2A PSEN1 PSMA6 PTEN
PTP4A1 RAB1A RAB5A RARS1 RBM25 REEP5 RIOK3 RN7SK RN7SL1 RNF38 RNPS1 ROCK1 RPL27 RPN2 RPPH1 RPS11 RUFY2 SAR1A SARAF SCAMP2 SDHA SEC23B SELENOF SELENOT SEM1
SERINC1 SETD5 SGPL1 SIRT1 SLC17A5 SLC38A2 SLC38A6 SLC4A1AP SLIRP SMC3 SNORD13 SNORD46 SNORD57 SNRPA1 SPAG9 SPRED1 SQLE SRSF11 SRSF5 SRSF7 SSBP1 STT3A STYX TAPBP TAX1BP1
TBCE TCF12 TGFB2 THAP1 TIMM17A TIMP1 TLK2 TM7SF3 TM9SF2 TM9SF3 TMBIM1 TMED2 TMED5 TMEM179B TMEM245 TMEM50A TMEM59 TMF1 TMSB10 TNKS2 TOB2 TRAM1 TRAPPC1 TRIP11 TRMT112
TRPM7 TUBA1A TUBB2A TXNL4B UBB UBE2D3 UBE2K UBQLN1 UFD1 UGDH UGP2 UIMC1 USP7 UTP4 VDAC2 VMP1 VPS35 WDFY1 WDR12 WDR47 XPO1 XRCC6 YBX1 YME1L1 YTHDC1
YTHDF3 YWHAZ ZFAND2A ZNF217 ZNF799 ZNF813 ZNHIT6
